Gene list: asthma DOID-2841 human GSE43696 sample 827
Species: Homo sapiens
Database: Enrichr library Disease Perturbations from GEO
Study: GSE43696
Set type: genes differentially expressed in disease samples or models against controls
Resource: http://www.ncbi.nlm.nih.gov/geo/

Up-regulated or higher (235):
LYZL1, BRINP3, LOC644450, KCNH1, ASCL2, PIK3C2G, CHAT, LOC101927592, CLCA1, LYG2, SFTPB, CCL25, IGHM, KIT, OOEP, TRGV7, NALCN, CETN1, DLGAP1-AS4, SIX3-AS1, FLT3, OR10A5, SERPINE3, LOC100132014, S100A5,
PSD, MAGEA8, METTL27, ELFN2, SLC66A1, SLC39A12, LINC01587, MUC5AC, MYO3A, FKBP10, MS4A2, LOC100506253, MPP4, CNIH2, PTGS1, TFF3, PPP4R3C, KRT1, THNSL2, HAPLN2, CA12, SIGLEC8, NEUROG1, NKX6-2, NR2F1,
PPP1R1A, C5orf58, ENTHD1, CFAP97D1, GSG1, FETUB, LY6H, LINC02900, LOC101928837, CALB2, SLC2A6, LBP, HEPN1, HHIP-AS1, SCUBE1, RAP1GAP2, FHL1, NOS2, DDIT4, RADIL, TPSAB1, ITLN1, CXCL13, FOXF2, XCL1,
PLEKHH1, LINC00670, FEV, TLX3, CDR1, ANO7, KRT5, CHP2, ECSCR, PRKCB, ADRA2A, SLURP1, SCGB1D1, TRIM63, GPRIN1, LOC389834, HLA-DRB6, OLFML3, RPS4Y1, GAPDHS, IFNB1, NGFR, PLCB1, CATSPER1, VRK3,
PEBP4, HSD17B13, CPNE4, ABLIM3, TRH, SOD3, MSRB3, SNTG2, GNGT2, ZMAT4, MGP, KCNF1, CD5L, KCNB1, LOC100131195, CLC, KCNE4, ELP5, CXCL9, PHACTR3, SRARP, CNRIP1, CGREF1, GRAPL, IGSF21,
WFDC1, EEF1A2, POSTN, MSX1, FBP2, SPESP1, PRR4, ROR2, UCP1, VSTM2L, TPSD1, BHLHE23, GZMH, CCNA1, GPR34, SACK1D, LHX6, SCGB1D2, CPA3, HCAR1, GUCA2B, KCNQ4, MAB21L2, HAPLN1, SFTPA1,
HES5, RNU12, AKR1B10, TTTY15, SLC18A2, RASGRP3, SEC14L5, CXCL11, TMC3, P2RY12, TEKT4P2, PNMT, CST13P, HSD11B2, CACNG1, LOC100129894, PKNOX2, LOC441601, SERPINB7, LOC401127, ST6GALNAC5, PRPH2, LINC00892, HTN3, BIRC7,
ERAP2, SULT2B1, KCNA10, MLC1, VLDLR-AS1, FADS6, TFF1, GPER1, UTS2, RPL13AP17, TMEM100, SCN3A, LMO1, LINC00844, TPO, OR6K2, GHRH, AFDN-DT, AADAC, RGS13, CTHRC1, SLCO1B3, CIMIP2B, HMGCS2, TBX2,
ANKRD18DP, CASC9, SLC25A43, LINC00491, COL8A1, PAQR9, SPATA31C2, FJX1, FAT4, FGF7, IL27, CHAD, RHEX, CST11, RBMY1E, ITGA10, PIWIL3, CEACAM5, CEACAM21, FGF11, FMOD, LOC100131943, RPE65, TFF2, GPC5,
C16orf82, CLSTN2, CTSG, OR1Q1, FLRT3, TESPA1, LINC03103, C4orf46, SH3GL3, ERVH48-1

Down-regulated or lower (365):
CMTM5 SFRP2 CAMK2B IFNE SLIT2-IT1 CCNJL RAPGEF5 FAR2P1 AGBL4 GCNT3 EDA2R CILP SLC28A2 MS4A1 DLGAP2 ADM REM1 DUSP1 JCHAIN MMP9 GP5 ZCCHC13 FAM9A CYTOR HLA-DQA1
LINGO4 FLJ30679 LMNTD1 LINC00226 KCNJ8 TNFRSF17 RND1 NFKBIZ NANOG GYPB ALDH1L1-AS2 SNAP25 DNLZ ABCA6 TMEM176B ADAMTS8 ARG2 CLCF1 NXF3 HBQ1 ADAM5 SST SLAMF7 UGT1A8 NOX1
LSMEM1 CGB1 OR2A9P RPA4 TNFAIP2 SLC46A2 RUBCNL FMR1NB SPIC LINC00319 FHIP1A IL23A HTR3B VGLL1 CLEC1A RIMS3 PRSS50 NEFH ADGRF2P PTGES TLR8-AS1 OR1L4 BLK LINC01094 CTRB1
ANKRD31 APOC2 JUNB VPS18 ZNF831 HLA-DQA2 CCL3 ZNF80 ANKDD1A WDR87 APOE DDIT4L CSPG5 DNAJC5B GJB2 LRP2 SLC10A1 FPR3 RNASE7 APOBEC3A CCR4 CYP3A4 PMAIP1 MAFF LINC01120
ADTRP RNF150 MIR23AHG GPR132 DUSP2 EGR1 EMP1 ABHD12B LOC285389 FAM209B SERPINC1 FLJ42393 CCL3L3 ATXN3L MICOS10P1 ADGRG7 DAPK2 MEF2C DIPK1B GSTT1 SIGLEC11 CSF3 OSR2 FNDC1 RHOXF1
PLXND1 SRY LOC100506699 PIP MUC20 PCSK9 TCIM SPMIP11 CD79A TFPI HTRA4 LILRB1 IGHG4 ZC3H12A EGR3 ALK LOC100130741 SPP1 LIMS3 ATF3 HBA1 MST1P2 CXCL3 SORCS1 NPPC
MARCO CD55 LOC100507053 CD101 TRIM31 PTGS2 P2RX5 ACTN2 AQP9 ZC4H2 GC TMEM14EP FTCDNL1 ABCA12 CXCR4 ZFP36 DUXAP9 ADAM8 EGR2 LOC650226 OXTR NID2 TREML2 SLC26A4 TRIB1
NEAT1 KRTAP15-1 MTNR1A CXorf65 IQCF5-AS1 DOK6 MMP12 CMTM2 FOSB LINC01121 CCL2 TLL1 C10orf62 GDF15 FLJ31715 LOC100128239 LOC100288721 SCOC-AS1 TBC1D30 MMP10 NR4A1 LYG1 EDN2 RASD1 SLC18A1
KRT40 KCNJ6 PRSS30P IER3 COL8A2 SSUH2 TM4SF19 FAM171B SERPIND1 CACNA2D3 ADGRE3 GATD1-DT BCL3 LOC645195 KIAA1656 TERB2 LINC00342 TPTE2P6 BTG2 LZTS1 CD83 FN1 NFASC NMBR SOCS2
TSLP DGKG LDHC LINC00944 KCNN4 CT45A5 KLF17 SPON1 CDO1 PROK2 NCOA7 SH3TC2 MUC13 CXCL5 CYP3A7 VEGFA ACSM1 CASR CCDC68 FST MS4A14 KRTAP3-2 VNN1 LOC100506175 LINC00208
SYT4 IGLL1 HAPLN3 RSKR COL6A6 GAREM2 SFTPA2 SOCS3 CYP4F3 GPCPD1 LOC399900 IL4I1 PMCH COL4A4 FOS DCSTAMP SYNPR RNF182 SLC16A6 PDE1C PRM2 MOGAT1 SLC25A30 MSR1 CSH2
C4BPB LRRC63 IL6 FNDC9 XAGE-4 EDN1 SLC14A1 CCN1 CIMIP4 PGBD1 KLF8 VNN3P LINC03040 IL1B CHIT1 FNDC4 C4BPA KRT6B PLAUR MYBL1 PKD2L1 DPYS FAM238A ZNF311 KCNK13
LOC114224 SOD2 C5orf52 ANXA13 S1PR1 DKFZP586B0319 OPTC NR4A3 SERPINB2 CAMP AREG LOC389607 LOC100507419 JUN CARD11 DNASE1L3 BTNL8 CCL18 APOC1 ZNF663P TEKTIP1 MSX2P1 IER2 LOC100133130 PCDHB4
CCDC158 IGHV5-78 LY6D LYPD2 PYGL PKD1L3 SAA4 LOC57399 FCGBP LINC00597 CYP1B1 SERPINB11 C4orf17 HBA2 IGHA1 CHSY3 CCL20 PLK5 LINC00475 C1QL2 DEFA4 FAM238B TMEM74B TBC1D27P GRIN3B
HEMGN SLC25A41 SPATA9 CD160 SRGN SPMIP3 CXCL2 KYNU DUSP5 SOX11 RYR3 BACH1 STARD13-AS L1TD1 HEG1
